# Genes Up-Regulated In Expression In The Brain Of Mbnl1 KO Myotonic Dystrophy Mice GSE39911

Organism: Homo sapiens
Source: Enrichr library HDSigDB Human 2021
Set type: gene signatures collected for Huntington's disease research
Resource: https://www.hdinhd.org/

Genes (32):
- RRH (retinal pigment epithelium-derived rhodopsin homolog)
- MPO (myeloperoxidase)
- TMEM239 (transmembrane protein 239)
- TRPA1 (transient receptor potential cation channel subfamily A member 1)
- CYP2J2 (cytochrome P450 family 2 subfamily J member 2)
- ASB14 (ankyrin repeat and SOCS box containing 14)
- SPMAP2 (sperm microtubule associated protein 2)
- HPR (haptoglobin-related protein)
- C4BPA (complement component 4 binding protein alpha)
- SCNM1 (sodium channel modifier 1)
- PF4 (platelet factor 4)
- SULT1C2 (sulfotransferase family 1C member 2)
- PF4V1 (platelet factor 4 variant 1)
- CYP2B6 (cytochrome P450 family 2 subfamily B member 6)
- CLNK (cytokine dependent hematopoietic cell linker)
- ACTA2 (actin alpha 2, smooth muscle)
- BPIFB5P (BPI fold containing family B member 5, pseudogene)
- OR10H5 (olfactory receptor family 10 subfamily H member 5)
- RPS3A (ribosomal protein S3A)
- ASB10 (ankyrin repeat and SOCS box containing 10)
- RTP1 (receptor transporter protein 1)
- SNX31 (sorting nexin 31)
- OR10H2 (olfactory receptor family 10 subfamily H member 2)
- LRG1 (leucine rich alpha-2-glycoprotein 1)
- RPL34 (ribosomal protein L34)
- OR10H1 (olfactory receptor family 10 subfamily H member 1)
- HP (haptoglobin)
- DYTN (dystrotelin)
- MYCT1 (MYC target 1)
- TRIM55 (tripartite motif containing 55)
- TGM6 (transglutaminase 6)
- ZPBP2 (zona pellucida binding protein 2)

Study: GSE39911
